Organism: Homo sapiens
Source: Harmonizome dataset LINCS L1000 CMAP Chemical Perturbation Consensus Signatures
Set type: small molecule perturbation
Association: gene-small molecule associations by differential expression of gene following small molecule perturbation
Measurement: gene expression by L1000 assay

Increased expression (244):
SLC14A1, HDAC2, PPP1R2C, PPAT, PACC1, PROP1, RNF114, UCP1, ANKRD27, P3H2, NIPAL3, GTF2A1, POLB, NDST4, TCF21, SMG7-AS1, RAB30, EHF, HBS1L, AFF4, GFI1B, KDELR2, PLA2G5, KCNMA1, PKD1,
AMBN, TARDBP, GALNT3, PEX13, MIR600HG, LNPEP, TBX5, FOXE3, PRELID3B, SERTAD2, KCNK2, AVPR2, TMEM158, NAA50, ADIPOR1, SOCS2, TKTL1, GHRH, CDC40, GLRA3, KDM5B, IL23A, SIM2, LTBP1, PARVA,
RARS1, ATP2C1, B4GALT1, WNT5B, CTAGE11P, APBB1IP, PRAMEF11, SNX16, MORC3, ENTPD5, AZGP1P1, TAF7, TOPORS, CAV1, TPTE, CDC27, ITGB6, TRAPPC11, CCR3, PSG3, HIPK3, H1-2, OTUD7B, ARFIP1, ASIC3,
TRIM46, GAPVD1, ANKS1B, ACTR2, PPP1R3C, RYK, MYH15, ISG20L2, SYN3, UCHL3, LLGL1, PAPOLB, INTS7, SERPINE2, CACNA1C, RINT1, BTF3P11, RRAGA, SAC3D1, MYH4, DLG2, ITGB1BP2, DESI1, SLC20A2, RAC2,
PAX9, RFC1, BUB1B, CDADC1, TCP10L3, GOLGA5, HSD17B6, CD300C, LRIT1, TMOD3, TGFB2, CD2AP, SLC45A2, SLC1A5, HSPB3, INTS8, PTBP3, ACTN3, GPC5, SNRPD3, BNIP2, BTC, MTAP, ZNF280B, COG5,
GYPA, ST13, CD5L, TEX2, ADISSP, PDE6D, HS3ST3B1, RGSL1, ZNF215, APOBEC2, SLC8A1, LDB3, RPUSD2, KCNH2, WASF1, MAGEB2, YRDC, GUK1, ERN1, EIF2S2, MT3, VEGFC, MTHFD2L, UXS1, GABPA,
POPDC3, ING2, NUP160, CD164, MAPK1, USP15, SLC38A2, EPHA5, HAS2, FBXO28, CCT2, UBE2A, PNOC, PLEKHA2, WDR26, ORC3, TSSK1B, CSN3, USP34, ERCC6L, RSU1, RAP1B, GFPT1, RUNX2, YME1L1,
ST8SIA3, ARF4, CNGB3, TECTA, CLN5, SLC7A5, FTCD, ESRP1, OSM, UTP6, LIMS2, KCNMB1, DLK2, GAPDHS, ANKRD36, MARS1, HTR6, CLINT1, CYP2E1, TPD52L1, ZBED4, NEK2, PARP11, PADI4, MALT1,
CNNM1, HAUS6, TAF12, AP4E1, ACAP2, DRG1, ATP10D, MLF1, CD7, EYA3, ANGPTL3, RANBP9, COLEC10, SPA17, PRCC, CSN1S1, SPATA6L, RAB23, SRF, FCHSD2, GLOD4, OSTF1, LTN1, DHX57, PLEK2,
FCN2, APOBEC3G, POLR2L, RGS10, GLS, SERPINB2, STRAP, UBXN4, PLAAT1, SH3BGR, MAGEC3, SEC14L4, LECT2, SHQ1, OAZ3, ACTL6A, CAPRIN1, FBXW11, CTNND1

Decreased expression (275):
SEC24C, MOCS1, AKAP8, SGPL1, GJA4, SLC38A7, SALL2, BIN3, CX3CL1, CLSTN3, ATP13A1, MINDY1, CNNM2, PIK3C2B, TCN1, NOP53, RABEP2, GAS7, ITIH5, SLC12A7, ACAD10, SEC31B, JADE1, MAN2C1, C6orf47,
RNF122, NOP14, PCBD1, POU2F1, SIK2, PHLPP1, DCP1A, DNM1, CXCL14, ADGRL3, CHD9, BEX1, DDX54, ADCY1, GSTK1, FZD1, LSM5, SLC19A3, FBRS, ARHGEF40, ATP9B, FMO4, CHMP6, FBLN2, TTC31,
MC1R, BATF, SFXN3, LIG3, SERPINA1, NUP93, POMT2, GPR137, MTUS1, MSANTD2, CLBA1, MAP2K5, NINJ1, DNPEP, ABHD14A, CCKAR, ACADS, RPRD2, ENTPD4, ZHX2, CHD7, IL22, ZNF423, ZNF212, SOX4,
DOLK, FBXW4P1, FTO, ATP9A, RIN2, PTPN6, ARHGAP15, MAGI1, HOXB7, APOLD1, DIO3, TLCD3A, DEFB4A, LAMA2, KLHDC4, UNC45A, CROCC, KBTBD2, AFG3L2, GAREM1, RTL8C, GSDMD, INTS9, NFIB, VPS9D1,
RGL1, ATXN2, DSC2, NHLH1, KIF5A, RNF39, HACL2, SMARCC2, SOBP, HTR3A, ATP6V0E2, DDAH2, TPPP, GALNT6, R3HCC1, PTCH1, ADAMTSL4, ETV1, MAU2, NR1H3, RAB11FIP3, AMPH, CCL13, APBA3, APOL2,
STAT5A, BABAM1, SETD6, PTPN2, CRYBG3, PDE1A, ADCK2, PCDHB6, FBXW4, ACKR3, TMEM161A, ABHD4, KCNK1, EGFR, ERBB2, CSPG5, PON2, DPY19L1, LIMS3, ME3, CTC1, SPRY2, IL21R, LPAR2, CELF3,
RPS27L, SLAMF8, PACS2, MPDZ, TMEM140, RPL11, FRAT1, TNIP2, SLC24A1, SMAD3, NFKBIA, AP1G2, PSME3IP1, ACACB, ZBTB44, NAGPA, KCNIP2, FZD2, HDAC11, FAM174B, NDE1, EDEM2, SNCAIP, SLC27A2, CTDSP1,
GSTCD, NFKB1, CST3, FMNL1, BAZ2B, CIDEC, C14orf93, EGLN2, UNC119, CCL22, SLC4A2, PER2, TAOK1, PIGT, PPFIBP2, TNIK, ZFHX2, TTC23, SASH1, ATP5MC2, RBM19, PLTP, ZNF444, PCDHB11, TRAF1,
PDLIM1, R3HDM2, AMDHD2, CH25H, HNRNPUL1, GGT5, SHLD2, MAP3K12, WNT11, PGLYRP4, MAPK13, ARID5B, NDST2, TLE1, ICAM1, PLCD1, VASH1, CORO1B, MIR124-1HG, ARAP2, PNMA2, PPP2R2B, TGFB3, SETD5, OGDHL,
CCL18, GPRC5B, TRPC4AP, PCBP4, QPRT, POGLUT2, SHC3, FAM222B, NUP210, CNOT7, INHBC, GREB1L, ELMO1, CDS2, FKBP6, TAF1D, MUTYH, ZNF91, GBA1LP, VSIG10, IGFLR1, CDK10, RPL35A, LMNA, RPS27A,
FARS2, CCDC106, TSEN2, PAEP, PLCB2, MTHFSD, CARHSP1, ZNF446, HOOK2, NAT9, COL5A3, CD209, SFTPB, PCDHA9, SMARCD1, LSM6, ACTMAP, KLHL28, CIAPIN1, P2RY6, SLC39A8, IGF1R, NKAIN1, WSCD1, FLVCR2

Gene list: BRD-K87404495
